Organism: Homo sapiens
Source: Harmonizome dataset LINCS L1000 CMAP CRISPR Knockout Consensus Signatures
Set type: gene perturbation
Association: gene-gene associations by differential expression of gene A following perturbation of gene B
Measurement: gene expression by L1000 assay

Increased expression (250):
ADO, MMP1, GREM1, DNAJA3, RPS4Y1, CXCL12, BICC1, ADAMTS1, MICAL2, PROM1, INHBA, MFAP5, GAS1, JCHAIN, MOK, ARMCX1, COMP, VTCN1, POSTN, HTRA1, BEX4, SGCE, DCN, THBS2, SIRPA,
LXN, PDZK1IP1, LPAR1, CFB, ANXA4, NT5E, GSTM3, TSPAN8, LRRC15, RECK, SRPX, PTGER4, AHR, PRKAR2B, KRT23, VEGFC, LCN2, SEMA3C, FAM171A1, OPTN, VCAM1, DEFB1, BASP1, ADD3, PDGFD,
PPP2R3A, TSPYL5, COL10A1, TIMM22, DPYSL3, ARMCX2, CTSD, PLXNC1, SFRP1, S100A8, CAVIN3, FST, SNCA, GSPT2, PPP1R1A, IPO13, ATP10A, LY75, SOX9, NID2, LOX, FXYD2, HSD17B2, SLC3A1, KCNS3,
AKT3, VCAN, CYP1B1, ZFPM2, BBX, ENPP1, SGK1, PPIF, TOX3, THBS1, VNN1, SNAI2, THBS3, NNMT, KLK5, SUPV3L1, TM4SF1, PFKP, DAB2, GNG11, UCHL1, EGR2, DEPTOR, HDAC9, CDH6,
SUGCT, GALNT14, CEL, RHOBTB1, MGAT2, GPR137B, DIPK1A, OLFM4, IL7R, LY96, SULF1, ZSCAN18, RTN2, ADAMDEC1, LUM, TFPI2, SLIT1, SPINK2, GULP1, NFATC1, KLF10, SCG5, PLA2G4A, LRRC8D, TFEC,
LPIN1, CLINT1, FHOD3, ARHGAP29, PRRG1, SYNE3, PLOD2, FABP4, RARRES1, XPNPEP1, GLS, ZG16, TNFRSF17, GUCA2A, MIR22HG, SPINK1, TNFSF4, FOS, PDE4DIP, MAMLD1, CSGALNACT1, PDZRN3, ANK2, ZNF93, GPNMB,
HBD, MARCKS, SPHK1, ASPA, APOD, EPYC, PLAU, SLC38A2, BAMBI, ITGBL1, PRKACB, SH3BGRL, CILP, CRYAB, MACIR, LTF, NOTCH1, RAB29, OAT, MIA, UMOD, TSLIG3A, LDOC1, PLCL1, GMPR,
TSPO, SOX11, IER5, ERLIN1, MCTP1, GAS6, TXNDC9, MN1, SCGB1D2, TNFRSF25, SLAMF7, SLC18A1, TNC, PIK3CD, DPP4, CD200, RRAGD, CLTB, NUAK1, SLC4A4, LRP2, DPEP1, PHACTR2, SOCS5, CDH16,
LGALS2, ATP13A3, GPX7, ANGPTL2, DOK5, SERPINI1, AKR1B1, DCT, SLC20A1, NOX4, PLK2, FAM117A, CALB1, ABCA8, CRIP2, ACAA1, KLHL3, RPS27L, GUCY1A1, AKAP8, FNBP1, HINT1, GSDME, NME5, PDGFRA,
ELK3, PBLD, ZNF91, JRKL, ALCAM, NFKBIE, ADH1B, NVL, SLC26A2, CREBL2, WIPF1, CEP170, DIP2C, COL11A1, TUBA1A, CAMP, ZCCHC24, CD74, HMGN3, PTGER2, NPAS2, CCND1, CLDN8, PDGFRL, G0S2

Decreased expression (250):
GLUL, S100P, HSPB1, AQP3, METRN, IGFBP2, MSX1, RHOB, XIC, NFATC3, DIO2, ANO1, S100A2, PGC, SPARCL1, PTCH1, CTSH, ARHGDIB, SORD, C1QB, FGFR3, VWF, KRT13, CD163, YBX3,
LY6D, CD14, PIR, SERPINA1, CST3, ABCC3, FBXO11, PTPRZ1, GCLC, ERBB3, TIMM17B, NES, DHRS3, HOPX, ALDH5A1, ABCG2, MYBPC1, RRAGA, MAOA, CD320, LEF1, CAV1, COPS7A, GPM6B, ALOX5AP,
ALDH1A2, CHPT1, CD9, TNNC1, YEATS4, C1QA, CPM, MPPED2, TMEM100, MGP, RGCC, CAPZB, AQP4, KRT6A, IFI44L, ALOX5, TAGLN2, RNF167, SFTPD, SRSF1, LPCAT1, HSPB8, UCP2, CSRP3, SERPING1,
A2M, CD99, TYROBP, LRP4, RAMP1, RHOA, MX1, AKR1B10, CNPY3, AGR2, ALDH3A2, PDE8B, SLC2A3, STXBP6, TACSTD2, KRT18, TBL1X, ZBTB35, SLC39A6, MKNK1, USP18, ITM2A, GREB1, PDZD2, PGD,
ALDH3A1, AKAP13, KRT1, TIMELESS, CDH1, GAP43, PRF1, RAB25, CHIC2, EZR, SPRR1B, OPHN1, PTPN2, ACTB, TMPRSS11E, CYP2B6, GPRC5A, TAF9B, CNTN1, SIAH2, FERMT1, OAS3, SPC25, SCNN1A, HPGD,
DSC2, PSMD11, CIT, SERPINB4, FAM169A, TRH, H2BC9, CD81, OAZ1, ADI1, HEATR1, ITGA6, KANK2, PLEK2, SFN, GNLY, PKP1, DSTN, ACP6, MYO5C, ATP1A2, HSPA4L, POP5, NUSAP1, NEBL,
HACD3, SPTBN1, OAS1, PODXL, OIP5, SLC7A11, TUBGCP4, SCGB1A1, ABCA3, GPR37, PLBD1, RFC5, MARCO, HP, HMGB1, TOM1L1, COPA, ITPR1, ABLIM1, SMC1A, MKI67, MAGEA1, GSR, CAV2, FOXF1,
TUBB2A, PMF1, ISG15, LCP2, CRKL, ACTA1, ERP29, RBBP4, DENND4C, S100A11, ACTC1, SFTPB, NEK2, MOCOS, GPR87, EIF1AX, ABHD2, GLTP, TRIM29, BAG1, HPSE, CSF1R, SRD5A1, ADORA2B, TACC1,
CDC42SE1, CSTA, GCLM, PUDP, COCH, COTL1, DAAM1, NQO1, S100A4, DUOX1, SLCO1B3, TTN, ARG2, TSPAN13, SCEL, PFN1, DKFZP586I1420, OASL, IFT74, FCGRT, PTPN4, SERPINB5, RBM34, SERPINB9, IFIT1,
OLFM1, TXNIP, DLG5, MKNK2, CTNNA2, GABRE, ENO2, CA12, PSD3, RPS6KA1, SFTPC, TNS3, SLC47A1, MCCC2, SPRED2, CCDC86, PDK3, GSTA4, BSG, PCSK5, RETREG3, SDC2, PRDX2, GINS2, AGPAT5

Set: NFE2L2
nuclear factor, erythroid 2-like 2. This gene encodes a transcription factor which is a member of a small family of basic leucine zipper (bZIP) proteins. The encoded transcription factor regulates genes which contain antioxidant response elements (ARE) in their promoters; many of these genes encode proteins involved in response to injury and inflammation which includes the production of free radicals. Multiple transcript variants encoding different isoforms have been found for this gene. [provided by RefSeq, Jan 2012] (NCBI Entrez Gene Database, 4780)
Link: https://ncbi.nlm.nih.gov/gene/4780
